Organism: Homo sapiens
Source: Harmonizome dataset LINCS L1000 CMAP Signatures of Differentially Expressed Genes for Small Molecules
Set type: small molecule perturbation
Association: gene-small molecule associations by differential expression of gene following small molecule perturbation
Measurement: gene expression by L1000 assay

Increased expression (53):
- CDCA3 (cell division cycle associated 3)
- PRC1 (protein regulator of cytokinesis 1)
- AURKA (aurora kinase A)
- MACF1 (microtubule actin crosslinking factor 1)
- BIRC5 (baculoviral IAP repeat containing 5)
- CENPA (centromere protein A)
- CDCA8 (cell division cycle associated 8)
- GTSE1 (G2 and S-phase expressed 1)
- ASPM (assembly factor for spindle microtubules)
- TMSB15A (thymosin beta 15A)
- CALD1 (caldesmon 1)
- CENPE (centromere protein E)
- CD93 (CD93 molecule)
- 1060P11.3
- CCNF (cyclin F)
- NDC80 (NDC80 kinetochore complex component)
- CCNB2 (cyclin B2)
- DEPDC1 (DEP domain containing 1)
- NEK2 (NIMA related kinase 2)
- CEP55 (centrosomal protein 55)
- ID1 (inhibitor of DNA binding 1)
- DLGAP5 (DLG associated protein 5)
- CXADR (CXADR cell adhesion molecule)
- BAG3 (BAG cochaperone 3)
- CD36 (CD36 molecule (CD36 blood group))
- CCNA2 (cyclin A2)
- SCGB1D2 (secretoglobin family 1D member 2)
- CENPF (centromere protein F)
- H2BC8 (H2B clustered histone 8)
- TTK (TTK protein kinase)
- KIF20A (kinesin family member 20A)
- HMMR (hyaluronan mediated motility receptor)
- KIF4A (kinesin family member 4A)
- CDC25B (cell division cycle 25B)
- HEBP1 (heme binding protein 1)
- TACSTD2 (tumor associated calcium signal transducer 2)
- CDK14 (cyclin dependent kinase 14)
- CDKN3 (cyclin dependent kinase inhibitor 3)
- KIF2C (kinesin family member 2C)
- HJURP (Holliday junction recognition protein)
- SCGB2A1 (secretoglobin family 2A member 1)
- CDKN1A (cyclin dependent kinase inhibitor 1A)
- MKI67 (marker of proliferation Ki-67)
- NES (nestin)
- SPAG5 (sperm associated antigen 5)
- SCGB2A2 (secretoglobin family 2A member 2)
- KIF14 (kinesin family member 14)
- TPX2 (TPX2 microtubule nucleation factor)
- JUN (Jun proto-oncogene, AP-1 transcription factor subunit)
- PLK1 (polo like kinase 1)
- APOBEC3B (apolipoprotein B mRNA editing enzyme catalytic subunit 3B)
- CBR3 (carbonyl reductase 3)
- BUB1 (BUB1 mitotic checkpoint serine/threonine kinase)

Decreased expression (21):
ALDH3A1, BLNK, CHI3L1, GCLC, IL13RA2, KRT19, LGALS3BP, MDK, ME1, MET, MYC, PPP1R3C, PSMB10, SPATA20, TF, TMEM176B, TNS1, TPD52, TSPAN8, UCHL1, UNG

Gene set: BRD-A16820783_-666_VCAP_24.0_h_10.0_um
